Organism: Homo sapiens
Source: Enrichr library RummaGEO DrugPerturbations 2025
Set type: genes differentially expressed after treatment with a drug or compound
Resource: https://rummageo.com/

Up-regulated or higher (319):
TTLL3, NFAM1, NISCH, ERC2, SEC31B, ARHGEF18, GRINA, MIMS2, ZNF610, ZFYVE28, AMY2B, GATAD1, GAS7, FCHSD1, LMBR1L, TMEM176B, OMA1, PTAFR, PLD3, NAIP, CARMIL2, TNFAIP2, ZNF493, PAQR8, MMP2,
ZNF846, SIGLEC14, GCNT1, EFHC1, SLC37A2, PNRC1, GRAMD4, SLC12A7, TRIM38, PIK3IP1, ZNF266, PLD2, NIPAL2, PANX2, CFAP70, IL13RA1, ADA2, GARIN1A, FNBP1, SNORC, GOLGA8M, SGK3, SOX13, HLA-DMB, STAT5A,
LAPTM5, CADPS, SLCO3A1, PCMTD1, BMF, ZNF83, N4BP2L2, KIAA0513, TFAP2E, CCDC88B, RFX8, MAN1B1, TBC1D3L, GNG7, DTX4, LASP1NB, ZSCAN30, MAP3K14, CAMK1D, CCDC146, YPEL3, PABPC1, KCNC3, IL10RA, MANBA,
NUDT16, ASAH1, CD68, ZNF783, COLEC11, MPPE1, ISG20, ECHDC2, TAGLN, ZNF226, ABHD8, NME8, UNKL, FOS, STX16, LILRB2, ORMDL1, GLIPR1, SMAD3, SHFL, AP1G2, RSRP1, DSCAM, CSF1R, SERPINF1,
TFE3, RASA4, ARHGEF10L, AOAH, DOK3, SLC48A1, CSF2RA, IRAK4, ABCA7, CILP, TTYH2, CX3CR1, SH3TC1, NBPF20, PGPEP1, LDB2, TLR6, BCL6, JAML, TSPAN32, BNIP3L, MTHFR, ARHGEF40, CLN8, TP53INP1,
NATD1, MPEG1, PREX1, RHOBTB2, THBS3, ZKSCAN4, ARHGEF3, MTURN, ZBTB7B, ERFL, ZNF397, GNA12, TRIM73, YPEL4, SMIM14, C3, AARD, UAP1L1, PHACTR1, ZMAT1, TMEM176A, SPRY3, FIG4, DNASE2, RCOR3,
LPAR6, AHRR, ZNF589, AXIN1, SIRPB2, MXD4, RASA4B, RXRA, PFKFB3, SMAD7, SYNGR1, PNISR, FYB1, ZC3H6, WASHC2C, PRAF2, KLHDC8B, PPM1F, NABP1, RAB40B, ADGRA2, MEFV, MS4A14, AXL, FBXO32,
AGRN, FGD2, CLHC1, TBC1D17, ZBTB12, ARHGAP27, KLHL24, ARGLU1, MAN2B1, GM2A, TIMP2, ZNF862, LRRC25, MS4A6A, C18orf32, SLC8B1, MYO15B, PLXNA3, NIT1, ATG14, WDR45B, C11orf21, ADA, CCN5, ZMYM5,
CIITA, DNASE1, PARVG, RBM5, EZH1, ZNF224, STAT2, CD74, MAN2A2, KIFC2, PDE4B, CCDC57, CLIP2, NKD2, L3HYPDH, RNPC3, ACAD11, CSF3R, ST3GAL6, DBNL, TSGA10, SCUBE1, GOLGA8B, RNF146, CCDC149,
OAS1, BCL2L10, CFAP92, ARSD, ACCS, CLEC2D, STARD9, SLC25A37, PHKA2, OXER1, SLC45A4, FAM120AOS, NFKB2, DPYSL3, CROCC, CES4A, MOB3C, MS4A4E, NBPF14, ZNF546, ANKRD10, ALDH3B1, NLRP4, TADA2B, HLA-DMA,
CD36, TRIM56, MAPK8IP3, AMPD3, SYCP2L, STAT6, BEND6, DST, PCDHA6, VMAC, GSDMB, MARCHF2, CHRFAM7A, CYBRD1, MMAB, EEF2, PADI2, C1RL, BCL3, MS4A7, SLC35E2B, RASGRP4, KCNQ3, ZMAT3, AP5B1,
PARP6, ALOX5, PARP15, GOLGA8A, GPCPD1, GRN, NOXRED1, CALCOCO1, VAMP1, TSNARE1, SLC4A8, GAB2, VASH1, ADAMTS10, DNAAF9, RIPK3, CD37, ZNF33B, C9orf72, GGA2, XPC, KCNH4, PECAM1, SLC25A29, NCALD,
KLHDC1, KCTD7, TMOD2, FURIN, TOM1L2, SPIB, COL24A1, SLC24A4, ZNF337, SERPINI2, GTF2IRD2B, ST8SIA6, ITPRIPL2, EVI2B, BTG1, IQCN, NDRG1, TMEM150B, PRKAG2

Down-regulated or lower (1797):
OIP5 LRP3 CUL4A SAP30 BMS1 ERI1 DEPDC1B SLC25A11 MAGOHB PKP4 NDC80 KIF24 BIRC5 TOP1 FDX2 HAUS8 SREBF1 HS3ST1 RPUSD3 POLR3A GRK6 TEX261 POTEF EMP1 RPN2
ZNF367 PBK NKIRAS2 PRIM2 MAD2L2 KNSTRN BID EZH2 COASY DNPH1 PPIH TCF19 TRAIP GDF11 ECE1 ORM1 MRPL4 PRTN3 FAAP24 SGTA SLC52A2 TOPORS LOC112694756 ZNRD2 SLC20A1
EXO1 CHCHD3 TCF20 EXOSC5 DSCC1 HSPA1B SLC2A3 CLPB NME1-NME2 NOP58 CENPS-CORT CPOX BZW1 SEC61A1 FTSJ3 LETM1 NUTF2 MRPL30 ADAM15 TOMM40 SCMH1 TWF1 NUP88 PM20D2 SLC38A5
PRPF19 ELP4 HNRNPDL GRWD1 WDR62 MIMS1 IL7R DHX35 PTDSS1 XBP1 NAT10 GLYR1 SDHD TPX2 AHCYL1 ANKLE2 HMBS SLC35B2 SLC3A2 DZIP1 ENSA POLR2D NDUFAF2 ESCO2 SFXN4
DNAJB6 CCT6A UNG WDR41 IPO5 PGP GSPT1 RAB33B FCGR1A SLC1A5 MICU2 PHGDH CDC25A LMNB1 SLC39A8 EIF2S2 SLC25A21 MARS1 SHLD2 GLRX5 AAAS PDIA3 NUDT8 GTF2A1 ADRM1
TARDBP GPT2 PTTG1 PSMG1 ATP10A CHAF1B DYNC2I2 HPRT1 AREG PXMP2 IPO11 PTPN3 PEX19 CDC6 RACGAP1 PSMD7 MDH1 ZNF714 RRP7A NUSAP1 SUCLG2 U2AF2 COQ3 FANCI ATAD5
MTHFD2 LRIG1 KANK1 SLC29A1 HNRNPH3 SLC19A1 OSBP CD99L2 EDC4 SKA1 PRMT5 LEPROTL1 TRIP6 UBE2M PLK4 GALE PPAN-P2RY11 PRDX1 SRSF2 SERBP1 ACLY PRCC POC1A STIP1 NUCKS1
DHX9 B3GNT2 MICOS10-NBL1 GPATCH4 MTERF3 E2F1 NOC2L TRIM65 LRRC20 SNRPC CSPG4 DLAT MSH6 ZC3HC1 NOP56 HNRNPAB RFWD3 PCLAF G6PC3 ATP5MC1 NUF2 CALM3 CCDC167 NDUFA8 CLSPN
RFC4 ALG1 SH3D19 CENPH PSMD3 SUPT16H IKBIP CCNK DEK COQ10B DHRS7B LGALS12 WDR53 PUS1 RAD23B FADS2 TARS1 MVK RCL1 SPAG1 NEURL4 PYCR3 CBX3 ABCB10 AKR1B1
USP1 CKAP2 RPIA CSTF3 POLK KPNB1 TUBGCP3 ABCF1 CISH KIF20B PYCR2 DYNC1LI1 SMTN CIP2A CDCA4 CENPK CBX6 SPTSSA PHF5A SELENOT POLD1 STMN1 PHF19 UBA2 TNPO3
CSTF1 LRR1 NXT1 SLC25A22 SMC1A DDX56 SMG5 TMEM223 ARHGAP19 VTA1 TRMT5 TFB1M LONP1 PIK3R4 KHDRBS1 RANBP9 RNF40 S100A9 HDAC1 PROB1 PHACTR3 SEPTIN11 PES1 RMI2 PPP1R9B
RRP1B OXNAD1 CYCS FBXO16 NCAPG2 SUB1 IL31RA SLC25A32 GYS1 NUP93 KIF20A ABT1 UBA1 RNGTT CCT3 EHD4 SNRPA1 RAD23A DLGAP5 COL4A2 SEC24C CKAP2L RECQL4 BAZ1A NEDD1
ACTR3B RNF6 GANAB PRADC1 URB2 ZDHHC3 YWHAE MTPAP MRPL49 TYMS EIF4EBP1 FASTKD4 BMP8B DEPDC7 RBBP8 EIF5AL1 THEM6 CEBPZ RUVBL2 SFMBT1 CDCA7L PSMB2 PSMC3IP NECTIN2 PPP5C
UCP2 IGFBP2 ARF6 RFT1 PUF60 RCC2 IGLL1 HSPA4 CUL3 CD180 TEDC1 RNASE2 YARS1 ILRUN TBL3 CPT2 SIGMAR1 TUBB SGO1 PKN1 RRP12 ESPL1 SRP54 SLC37A4 LZTS1
CENPO RAD21 PRELID1 MMAB LDLR ST14 FBXO21 TTF2 UBAP2L GUCD1 HMGA1 PALM2AKAP2 RUMY2 HNRNPK THRAP3 ICMT MPO PIGS SRPK1 VCP PHB1 NSD2 TROAP GTF3C6 MOB3A
TAF2 YWHAG DUSP6 RANGAP1 TONSL SAMM50 CHST11 USP13 NCAPD2 CYP51A1 PKM FDPS RRM1 PPM1G SLC43A3 DNAJB11 PLOD1 CEP78 TIMM44 RAN H2AZ2 COX7B MIPEP RPN1 ANP32E
DBR1 WASF1 FANCC CHTF18 YTHDF1 COQ2 PACSIN3 ACD CENPQ POMT2 HMGCR UTP11 STON1 XRCC2 IARS1 EBNA1BP2 GAS2L3 SPRYD3 ZMYND19 EIF4E NCAPG PODXL2 CEP57L1 SPRY4 EI24
LIN9 TMEM214 SRP19 CAAP1 NR2C2AP TTC13 MRPL50 PPIF FKBP5 OLFML2A WDR89 CTPS1 SNIP1 GTPBP4 TIMM29 WDR77 SDHA HSPA9 GOLT1A RMI1 DYSF COX10 UCHL5 TK1 CENPN
MKI67 MASTL NHP2 SDF2L1 DENND10 CEP76 LSM14B RLIG1 NOP14 INTS13 SCLT1 TRPV2 PGAM5 UHRF1 MAPRE1 ASB2 EIF2AK1 DLST RPAP1 OGDH ASF1B BAZ1B ADSS2 ERCC6L TBC1D30
CDC45 JPT2 RAD51D NOL11 TRIM35 NRIP3 WSB2 TMPO RFC3 VARS1 QRICH1 SERPINA1 MYADM GTSE1 USP7 KLHDC3 NCAM1 PAICS SNRPD2 ATL3 STIL CENPB IVNS1ABP PDF AUNIP
THUMPD3 PDSS1 SRPRB SCO1 TELO2 METTL13 TIAM1 MTDH IDH2 TOPBP1 COX15 XPO6 SLC25A19 USP39 EEFSEC TMEM183A ELOVL6 PGAM4 C8orf33 NMD3 PSMD14 GINS3 DCLRE1B PRPF3 FANCA
BCKDK PSMD2 NUDT15 PITPNB ZNF639 NUDCD1 CENPE RAB44 CENPU CBX1 RNF167 NOC3L SUDS3 CITED2 DPP3 KARS1 MCM3 GFUS PPP2R1B ASB1 SHQ1 UXT HEATR3 SLC25A33 RPUSD4
ENDOD1 SLC20A2 NUP58 MRC2 SRSF10 ASNS LTV1 PLPPR3 ALDH18A1 FANCD2 SLC2A1 ASS1 IGF1R SMARCB1 BUB1 HSPA8 GCH1 CLUH RASA2 GTPBP1 PSAT1 BRI3BP NUP54 ARPC5 RUMY4
PRR11 SAP130 DNAJA2 ZDHHC13 CDK1 PI4K2B E2F2 ATAD2 HM13 PYCR1 CCDC25 SIAH2 CHRAC1 FAM216A PCDHGC3 SCRIB RTEL1 DPM1 CCP110 GNPDA1 PRPF38B CDK4 SEC23B ISG20L2 NCK2
BPI EMC8 SUV39H1 DTYMK NUS1 GATAD2A PDIA6 ESYT1 TRIP13 HCCS NME1 RRS1 SENP1 TTC7A KIF21B CCNE2 LOC102724560 PPIL1 MTAP PSMD1 HMGN2 SPAG5 HPDL POLE3 TUBA4A
WDR5 POLR2B ZC3H18 PDAP1 PELO NOMO2 CAPZA1 RBM19 CDK2 TIMM50 GOLT1B DLX1 CDC25B TXNL1 IPO4 SDAD1 ELAVL1 NRM SF3A3 MCM6 WARS1 TSLIG3A CDC20 MCM8 PRDX3
CSNK2B PFN1 ELOVL1 WDR76 NOL7 CEP41 ICAM2 ENTREP3 MDC1 FOXRED1 PDHX DHRS9 LARP4 EWSR1 RNF26 SF3A1 YRDC MARCKSL1 CPSF6 HAUS5 POLA1 BLM RFLNB E2F4 PDE12
MTFP1 POLDIP2 AARS1 ST3GAL4 POLR1D ETV4 ARPC5L MIS12 ADCY8 VASP TNFAIP8 MACIR IMMT MTA2 CPSF7 TUBB4B TFAM DOCK7 UBE3C MFN2 TUBA1C PSMB5 ZDHHC16 RPS26 JMJD8
CHAF1A PSKH2 ARL2 HADH RAB35 RANBP3 DAZAP1 NCBP1 GEMIN5 KATNB1 FKBP4 TOP3A CPXM1 CDKAL1 VMA21 POLA2 CDCA3 GINS1 HNRNPA2B1 KIF4A EIF2S1 WDR90 NAE1 PLK1 CCDC124
MT1X CENPA MELK RRAD DDX47 NIBAN1 NELFCD CCNA2 PAXIP1 MRPL46 ALYREF KIF14 PRIM1 CENPL UBE2L3 NIP7 FAM124A TMED9 SUMO1 ACY1 GCDH FAM111A MT1G TBC1D10B SNRNP200
CDCA5 CASP8AP2 INTS5 SF3B3 CIDEB PDXP E2F7 CDKN3 BOP1 MYBL1 THAP4 NUP155 TOE1 ACTR1B DNMT1 RAD54B ENPP2 PYDC1 MT2A EPOP PSPH DCAF13 CCNF MRTO4 KIF15
CALU TTL HNRNPF RAB11A TMEM109 CYS1 FXN DNAJA1 IDI1 CPNE7 KCTD9 AP1B1 TDP1 VSIG10 SART3 REXO4 ERG28 TFDP1 UCHL3 CCL2 SLC25A25 KIF2C GAR1 MTBP MFSD2A
AURKB MCM5 EXOSC9 PSMA3 GATA2 PINX1 RPL7L1 GORASP2 PSMD6 H2AZ1 TPGS2 CDT1 TTI1 SET USP5 TSFM INTS10 EIF2B5 PEA15 ZC3H13 CCNH RAD18 GPR84 EIF3B HSPA4L
CCDC18 MRPS34 SACK1D HASPIN KPNA2 MRPS2 PKMYT1 MRPL37 NUP37 TMEM97 TIMM22 SRP9 RCC1 TRMT6 RARS1 PROC COX8A MUSK DNAJC5 ILF2 POLR1E UBE2C KIF22 SKA3 TMEM33
ZNF850 SRMS GFPT1 KCTD5 PPY ISOC2 PMPCA LSM4 DKC1 FUS ABCF2 BLMH CARM1 DUSP14 DTL UBE2S HELLS DHCR7 COXFA4L2 GRPEL1 GMNN HSP90AA1 COLGALT1 BAHD1 RBM17
DBN1 BATF3 CDCA7 JADE1 DIAPH3 CREBL2 XPO5 PSMD12 PTBP1 PDCD5 GABPB1 CACYBP SENP3 HIRIP3 ELOVL5 DRAM1 FASN NUP62 FABP5 SCOC NEIL3 NLE1 TIMELESS SLC30A5 POLR3E
CDR2 SNX5 MDH2 CENPW DARS2 SNRPF KIF18A FARSA MCM4 POLE SPC24 ARHGDIB EIF4G1 ANKRD9 NOP16 PCK2 DPAGT1 DDN UBQLN4 NUP133 MCM10 SLC39A3 GBE1 BOLA3 TRAPPC4
PRPS1L1 RBBP9 POFUT1 DUSP5 CPPED1 ZNHIT2 PAQR4 AURKA HSPB1 SF3B2 CALR ORC6 DDX23 PAF1 HSPA13 YWHAQ TRAF4 LLGL1 PER3 ELMO2 LASP1 PSMA7 YWHAH TMEM106C MOB4
EIF4G2 DCPS PRPS2 URI1 RNPEP KMT5A UTP23 VPS72 RFC2 ZNF22 CKMT1B POLR1G C4orf46 REEP4 ERO1A ETS1 NOLC1 PREB VPS26A ELOA TPI1 GSTCD NME6 ATP5MC3 CEP152
PDZD2 NASP CANT1 SNRNP40 YBX1 SKA2 TSLIG3B BRCA1 ACOT7 HNRNPUL2 GNL2 UBFD1 OBI1 SESN2 EMG1 SUZ12 CCDC34 HNRNPM SMPD4 KHSRP UBE3A ERH PLAUR MMP9 RABEPK
UBA5 MZT1 SLC27A4 PDHA1 SLCO4A1 NOC4L NUP107 CHTOP PIF1 RIOK1 ACOT2 MLC1 PAK1IP1 CAP1 LDAH YKT6 MLH1 MAD2L1 HNRNPA3 PSMD8 LARS2 RFC5 RAB6A BORA ARPC4-TTLL3
KIFC1 TRPC4AP CASKIN2 MPHOSPH10 FARSB ABCB8 ITGB5 GNB1 TES ANKRD27 MPDU1 RBM14-RBM4 PSRC1 NDUFS1 RNPS1 LSG1 QSOX1 WRN MSH2 CMC1 HYAL2 ITPRIPL1 CUL1 TNF EZR
EFTUD2 DCAF7 WDHD1 BAG6 COPS8 PSMF1 ECM1 CBX2 TMEM165 HMGB1 ZDHHC6 CCT2 FOSL1 PALS2 TUBA1A CCNB1 PLXNA1 MCM7 TRMT61A GCSH CHD1L PPP1R14C POLGARF PARPBP CDC123
S1PR3 IMP4 YBX3 TOMM34 SMIM15 TPM4 DDX18 RSU1 MMS22L SLC16A1 ERVK3-1 CCT5 SLC25A10 ECD PTPRA ANAPC7 WDR18 HSPE1 TIMM10 SHMT1 CLU CHST10 PRPF4 EIF4H BUB1B
GMPS CWC27 HYCC1 RCCD1 UTP4 IQGAP3 TERT NACC1 INHBA TSR1 CDC5L SSRP1 SDHAF3 DUSP2 USP14 NCAPH WDR1 SLC25A1 NPAT DNAJA3 TERF2 MIS18A NAF1 ARRDC4 PARP1
KNL1 CARS1 USP2 L3MBTL2 PEG10 SMN1 NARS2 CSRP1 ARPC2 SHCBP1 CENPV KANSL1 THOC3 AP2A1 HAUS2 TRAF7 SIMC1 LAS1L ACSL3 FBXO22 AGAP1 EIF1AX CEP72 GFM2 MTFR2
EIPR1 SUPV3L1 CMC2 TSPYL1 METTL1 CHERP ACOT11 LRRC40 PPP1R8 RAD51 NPR2 RPRD1B GLB1L2 JPT1 PPP2R2A MYCBP MOGAT2 HSP90AB1 CCDC86 AIFM1 PRPF31 ARHGEF2 TMEM70 DEPDC1 RRM2
EXOSC10 MRPL12 TMED2 TMEM154 ODF2 POLD2 RHNO1 SDC4 CCT7 ATL2 METAP1 FTSJ1 COMMD7 RPA3 CBFB RNF4 NUDC INO80C FYN SRF POLR1A SLC1A4 STK39 NUP35 HBS1L
SRRT MRPS35 CHCHD2 RBBP7 KREMEN1 MANF PIM2 MLF2 HDLBP QTRT2 GNL3 HJURP NCAPD3 MYO19 HIRA NUP85 APEH HNRNPL USP22 LY6E RCC1L EME1 ERFE FAM47E-STBD1 PSIP1
DDX24 POLR1F SMARCA5 CD320 CKS1B APEX2 AKR1B10 FDFT1 AHCTF1 CCND3 TXNL4A PEBP1 NOMO1 DCUN1D5 LIMK2 PUSL1 LRIG3 MRPL3 PAGR1 GSK3A ALG8 SRPRA ATP1A3 ALOX12 XNDC1N
ATP1A4 BUD13 PI4K2A PLIN4 PPP2R1A IFRD2 MYBL2 GINS4 RANBP1 RPF2 PDCD10 PRELID3B MAPKAPK2 EPDR1 AEN NCS1 HMGCS1 CALM2 ZWILCH PWP2 EEF1AKMT4 UROS SPRTN LSM5 CPSF4
HSD17B12 SMARCE1 BRIP1 ZGRF1 NES SIVA1 BRCA2 LYAR COX14 DHDDS CCDC51 BYSL NONO SPRY2 NDC1 RBM15B VRK1 PPP6R3 AFG3L2 USP32 DHX32 PTPN11 DAXX TOX4 TMEM158
DLX2 ATAD3A MSTO1 GRB10 STK17A TIMM23 RIOX1 VANGL1 TCOF1 MAP3K4 NRROS PFKP SLC7A1 NUDCD3 TFB2M HMGB3 GART RAB1B KDELR2 PUM3 DHCR24 SMARCD2 SOX4 XRCC6 DNAJC9
DHFR OXCT1 GSR LTAP1 UTP18 U2AF1 DDX41 UBE2A MRPL17 TEAD4 BCCIP GALK1 BARD1 NAA15 PCBP1 TMX1 PFKL POLR1B SFXN1 ANLN HDAC2 CDC7 BAG5 EHD1 MGME1
QPCTL CTNNAL1 DERL1 DCTPP1 ENO1 DPY19L1 MEPCE ACTL6A INTS14 KLHDC4 TAF15 MRM1 SYNCRIP EIF5B GEMIN4 PRC1 SLFN13 BDH1 METTL2B INTS9 CSE1L C21orf58 TCP1 CIAPIN1 WDR46
CFH LRRCC1 CXCR3 BRIX1 STT3A MCAT MPC1 MND1 MSMO1 CNOT7 PGK1 TACR1 EXOSC8 UBE2N WDR74 SRP72 SLBP SRSF9 TFRC SRRM5 BUB3 ASIC1 PVR ALG5 YARS2
WDR43 SURF4 GLO1 CDC27 ADSL ECT2 DUS3L ACO2 RAD54L RHBDD2 MCUR1 HTATSF1 CTCF TDRKH VDAC1 THOP1 ARMC1 MED30 CYREN LDHD PRDX4 DHX38 GTF3C1 LEO1 DDX19A
ARMC6 HMGB2 KNTC1 CLN6 TAOK2 FAM133B TUBG1 PNO1 DDX11 NUP210 COX17 NOP2 PGRMC1 HMMR NOM1 SAAL1 RPL39L SUMO2 TBC1D31 ARF1 NUP188 ATIC DHRS13 DDX46 CCL5
TEDC2 GYPC GINS2 EHBP1 TTLL12 ALDH1L2 PSME3 DDIAS PTPN7 SAE1 NEK2 GPAA1 RPUSD1 SF3B4 DONSON TXNDC5 MAK16 PSMC3 POLE4 CENPM CHEK1 SEPHS1 ATP5MK NSUN2 NDUFV2
CKS2 C9orf40 ADIPOR2 MTO1 INTS7 SZRD1 LRRC59 DNAAF5 PDCD6 FANCG NSDHL RPL26L1 PSME2 METTL2A DVL2 FEN1 IKBKE RHEBL1 ACTR3 SOAT2 FAM81A LANCL2 GOT2 DSN1 FERMT1
NETO2 STC2 CYB5B SQLE BFAR SGO2 ARMC8 MAPKAPK3 PRKD2 RAD51C DCAF12 AARS2 XXYLT1 TUFM SLC16A7 SEC24D DPH2 HSPH1 FBXO5 INSIG1 ATP1A2 PRPF40A SLC25A15 TOMM22 SHMT2
HNRNPUL1 NAP1L4 PPP6R1 PCNA HSPBP1 POGLUT3 GARS1 MID1IP1 DNAJC11 H2AX TRAP1 CDC25C GGCT HAT1 CCDC77 NDUFS8 TXNDC9 MYC SPARC KIF23 WDR33 TOP2A TSEN15 HDGF ABCD3
CENPP ETV5 HNRNPD FANCE SNRPB RBL1 ARHGDIA NSFL1C A2M MPHOSPH6 MT1E EXOSC2 TJP2 UQCC4 SCFD2 TRIB3 DDB1 RPUSD2 MRPS16 NOL6 RAB8A DDOST CLEC5A CHCHD4 EIF3C
CHD4 MEX3D SRSF7 DHX30 SLCO4C1 CLPTM1L WBP11 HNRNPR MYB CDCA8 CCNE1 CLPTM1 APOL4 SMYD5 TRA2B ATP5F1B SEH1L SPINDOC EARS2 PIGU CNOT11 OAF EPRS1 POLD3 DBF4
HARS1 MTHFD1L HDAC3 SMC3 ASPNAT PCDHB11 POP7 LRCH1 CORO2A OGFOD1 PRMT1 GNPAT ELAC2 CEP55 HNRNPA0 NRGN RPP25 CKAP5 RXFP1 MED27 UBE2T LMBR1 TRUB2 UBE2V2 FIZ1
PSMD11 TCERG1 MFNG SLC7A5 WEE1 MRPS26 MRPL15 EMILIN1 VKORC1L1 KNOP1 ENOPH1 BTBD3 RAB29 CSTF2 CCZ1B COPG1 CSNK1E TAGLN2 SNRPG SLC71A2 DOHH NDUFA6 PTGES3 DNPEP PDIA4
DHX37 SRP68 ZWINT ST3GAL1 WT1 CCNI CCAR2 ERI2 TIMM17A SAPCD2 AKAP8 ILF3 CMSS1 PPP1R12A XPO7 NEXN EEF1E1 RAD51AP1 LAPTM4B MTHFD1 CAMKK2 ITGB1BP1 EIF3A PROCR CLPP
SCD VSIG2 DNAJC3 DFFA SLC39A14 MEX3A DUT NUP205 TMEM64 XRCC5 TRIM16 SMC4 MRPS27 ACTN1 GGH HYOU1 CDCA2 LMNB2 EED PYGL EIF4A3 MIX23 PRNP UBR7 CNOT9
UBIAD1 UXS1 FTO UMPS TRIM28 DESI2 ZCCHC3 RUVBL1 NAA50 CHEK2 ELP6 TUBA1B EEF2KMT RDH11 FUT7 ASH2L CA2 SRRD UQCRQ COA4 CNOT6 UBP1 RNASEH2A SLC38A2 NDUFAF6
AHSA1 NUDT21 KLHL8 ITGB3BP SPDL1 AGGF1 EIF2B3 HSPD1 STOML2 MTCH2 FOXM1 CRLS1 TPD52 ATP5MF MAPK1IP1L EMC6 NUDT1 CCNB2 GNL3L CDKN2AIP SLC25A5 CENPF LSM12 C1QBP TPM3
TXNDC12 RNASE7 IDH1 LDHA ARHGAP11A BCL2L1 B4GALT2 HGH1 PTP4A3 ALDOC DPM2 TIMM21 COPZ1 GPS1 BAG2 PSMC4 RNASEH1 SHC1 PITRM1 RAC2 PCCB VAT1L TBC1D1 SLC5A6 PPP4R2
DGCR8 MRPL35 ASPM TTK GGT5 GALP ELOC MFAP1 POLE2 NABP2 PA2G4 ACOD1 CBR1 TUBB6 KIF11 SMARCA4 HPSE PITPNA SLC35A4 SRSF1 FSCN1 INCENP

Gene list: GSE185519 4 V 5 GILTERITINIB HUMAN
Study: GSE185519
